Organism: Homo sapiens
Source: Enrichr library LINCS L1000 Chem Pert
Set type: genes differentially expressed after treatment with a drug or compound
Resource: https://clue.io/

Up-regulated or higher (43):
- SLC27A3 (solute carrier family 27 member 3)
- TRIM13 (tripartite motif containing 13)
- KHDRBS3 (KH RNA binding domain containing, signal transduction associated 3)
- DICER1 (dicer 1, ribonuclease III)
- EDA (ectodysplasin A)
- GYG2 (glycogenin 2)
- HSPH1 (heat shock protein family H (Hsp110) member 1)
- CCL25 (C-C motif chemokine ligand 25)
- ADH5 (alcohol dehydrogenase 5 (class III), chi polypeptide)
- CDC20 (cell division cycle 20)
- NCK1 (NCK adaptor protein 1)
- PPBP (pro-platelet basic protein)
- TALDO1 (transaldolase 1)
- PKLR (pyruvate kinase L/R)
- MAU2 (MAU2 sister chromatid cohesion factor)
- CHAC1 (ChaC glutathione specific gamma-glutamylcyclotransferase 1)
- CAPRIN1 (cell cycle associated protein 1)
- CDH3 (cadherin 3)
- GFUS (GDP-L-fucose synthase)
- CPD (carboxypeptidase D)
- NOTCH1 (notch receptor 1)
- LDLR (low density lipoprotein receptor)
- LOXL1 (lysyl oxidase like 1)
- CHD8 (chromodomain helicase DNA binding protein 8)
- ZXDB (zinc finger X-linked duplicated B)
- PLCE1 (phospholipase C epsilon 1)
- PRY (PTPN13 like Y-linked)
- HNRNPL (heterogeneous nuclear ribonucleoprotein L)
- FOXM1 (forkhead box M1)
- PGAM1 (phosphoglycerate mutase 1)
- KAT7 (lysine acetyltransferase 7)
- CADM3 (cell adhesion molecule 3)
- KPNA6 (karyopherin subunit alpha 6)
- GYS1 (glycogen synthase 1)
- CA14 (carbonic anhydrase 14)
- LOX (lysyl oxidase)
- GCLC (glutamate-cysteine ligase catalytic subunit)
- TANC2 (tetratricopeptide repeat, ankyrin repeat and coiled-coil containing 2)
- ATP11B (ATPase phospholipid transporting 11B (putative))
- PRKCI (protein kinase C iota)
- MELK (maternal embryonic leucine zipper kinase)
- ASRGL1 (asparaginase and isoaspartyl peptidase 1)
- CEP76 (centrosomal protein 76)

Down-regulated or lower (35):
NRF1, ARID5B, GPD2, GABRA6, EHD2, BLZF1, ASAP3, ASF1B, GORASP2, EXOSC4, BMP7, HCG4B, APOOL, HAX1, CEP135, WWC2, ARFRP1, ELSPBP1, ARHGAP35, CDK16, BTBD3, DYRK2, ABCC6, TBC1D1, NMT1,
OLFML2B, ELAVL1, CCDC81, ASAP2, DNAH17, LPGAT1, HBB, NPR2, GAPDH, OGDH

Set: CPC019 MCF7 6H-BRD-K70714754-10.0
